Organism: Mus musculus
Source: Enrichr library RNAseq Automatic GEO Signatures Mouse
Set type: genes differentially expressed between conditions of a GEO RNA-seq study

Up-regulated or higher (250):
Spring1 Sh3rf1 Sox6 Inka2 Spred2 Gm9821 Clic5 Nrg1 Pfkfb2 Erg Rasgrp2 Large1 Robo4 Lonrf1 Tmem278 Pparg Kcnt1 Arhgef2 Igf1r Uck2 Atg13 Ripor1 Pdgfb Wnk2 Wdr37
Zfc3h1 Eif4a-ps4 Mlxipl Cyp19a1 Dusp16 Eeig1 Adamtsl5 Gpr4 Ccp110 Mpp7 Rassf9 Rgp1 Zkscan3 Fam81a Card10 Grin2c Prrg3 Acad10 Trp53i11 Hey1 Lonrf3 Cspg4 Cend1 Gys1 Prex2
Adora2a Bag2 Pkdcc Xpr1 Cuzd1 Ccdc142 Smad7 Adgrl4 Best3 Cdh5 Pikfyve Grpel2 Ptprf Ppm1e Slc2a1 Rorc Abcb1a Eno2 Fstl4 R3hdm1 Fbrs Ppargc1b Flnb Tulp3 Rfx1
Ier3 Vezf1 Lims2 Caskin2 Prnp Ubr2 Hmcn2 Kmt5a Atp10d Plcb4 Coro6 Kcnc1 Sox18 Snx25 Glcci1 Krt19 Rbm12b1 Hdac7 Mturn Fabp4 Mavs Zfp629 Rbm45 Eya3 Ncoa6
Hhex Hic1 Aifm2 Dnajb5 Clec1b Arhgap23 Nedd9 Ero1a Cys1 Adcy5 Eogt Parp4 Als2cl Notum Fmo1 Ednra Plekho1 Acer2 C2cd2l Phactr4 Ehd2 Grm1 Slc60a2a Mpp2 Mecom
Ifitm1 Fryl Txnrd1 Ptch2 Maco1 Samd1 Slc7a6 Iffo2 Dnm3 Bltp3b Rab3ip Col4a1 H3c14 Bex1 Per2 Tacc2 Clec9a Nmrk2 1700025G04Rik Nopchap1 Bdnf Gm28042 Pias4 Trim39 St3gal1
Mfge8 Cnksr1 Plpbp Slc15a4 Clip1 Ephb4 Ptpn12 Wipf3 Dmxl2 Pdgfd Mark4 Zfp568 Exd2 Gm4724 Prune2 Dipk2b Cdv3 Trim24 Dst Arhgef15 Nppb Usf3 Zfp456 Cry1 Paxip1
Kdm6b Sstr3 Mtcl2 Zfp672 Mtor Ubiad1 Zfp251 Nus1 Gsta3 Sema5a Dok7 Mrap Pnpla6 C1qtnf9 Fv1 Jak3 Hmgxb3 Ptprg Col4a2 Kif26a Gba2 Abca2 Pcyt2 Cdan1 Eng
Mims2 Swt1 Slc6a6 Nlrp9b Atosb Fam131c Heyl Rusc2 Optn Myzap Peg3 Fabp5 Pank1 Fbxl18 Sec16a Spag9 Rhbdl3 Hycc2 Gzf1 Baz2a Sorbs1 Cysltr1 Sphk2 Tlcd3b Zfp827
Cav1 Ggta1 Cdc42ep1 Hspb1 Fhad1 Gm20683 Nim1k AW011738 Dgkz Gse1 Dido1 Sfxn5 Dgkq Grb10 Chrnb1 Eya1 Cln5 Schip1 Egfl7 Uaca Clec14a Xirp2 Ankrd52 Rnf34 Mctp1

Down-regulated or lower (250):
Klhdc8a, Ablim2, Arsb, Art4, Apoe, Epsti1, Fbn2, Sox4, Adamtsl4, Hmcn1, Fcer1g, Pilrb2, Fgf10, Tmem176b, Islr, Megf6, Dpp4, Ppm1k, Sla, Pdcd4, Pla2g2d, Pde3a, Chp2, Mef2a, Ccdc122,
Ppl, Cidec, Gm2a, Scd4, B3galt1, Pltp, Mmp9, Gm10288, Asb5, Gpd2, Nbas, Btnl2, Fam110b, Tnfaip8, Ramp1, Olfml2a, H2-DMa, Cacna1g, Adra1b, Nr1d1, Klhl13, Cdkn1c, Ccl24, Calr, C3,
Ogn, Maob, Pdgfra, Cnmd, Fam174b, Btla, Uri1, Ptprc, Trhde, Niban1, Hamp, Btk, Adamts6, Cdh2, Pkhd1l1, Lgals3bp, Manf, Antxr2, Ca3, Pf4, Ctss, Pdzd2, Phf11b, Fcna, H2-Ab1,
Sulf2, Mamdc2, Socs2, Angpt1, Nmnat3, Lbh, Sbk2, Kcnd2, Tbc1d4, Etv1, H2-DMb2, Glipr1, Capn3, Prlr, Cd82, Gatm, Klf13, Adamts19, Erc1, Cyp2e1, Lingo3, Inmt, Naaa, Serpina3h, Cd74,
Ifi27l2a, Magi3, Wfdc17, Mpeg1, Fcgr3, Slc22a3, Bst2, Gm11992, Csf1r, Cited2, Ncf4, Rarres2, Slc24a3, Folr2, Aff3, Golim4, Hpgd, Plekhb1, Gm6170, Pck1, Ctsh, Cabcoco1, Plvap, Pld4, Ephb1,
Kcnv2, Pgcka1, Med6, Fasn, Ccdc141, Myl7, Cadm2, Trf, Arnt2, Cst3, Chac1, Dipk1a, Lyz2, Sema4a, Laptm5, Pkia, Spats2l, Uap1l1, Enpep, Mpped2, Ctso, Canx, Spta1, Slc9a9, Unc93b1,
Shisa3, Gemin4, Nr1d2, Inpp4b, H2-D1, Igfbp3, Igfbp5, Selenow, Cdh20, C1ra, Stk17b, Epha4, Gm9843, Dhrs7c, Pdgfrl, Gm10123, Piezo2, Arhgap6, Pdia6, Tyrobp, Rcn1, Siah1b, Gmds, Ehbp1, P2ry6,
Entpd5, Rpl12, Enpp2, Rpl27-ps3, H2-Aa, Ifi35, Abca12, C1qa, Kcnq1, Bace2, Efnb3, Fkbp10, Dsg2, Il15, Smim20, Kcnc2, Prelid2, Mlf1, Drp2, Tec, Ptgfr, Adipoq, Igfbp4, Ccl11, Tbl1x,
Ppil1, Aqp4, Klhl30, Dnase1l3, Man1c1, Prdx4, Rcn3, C5ar1, Serpina3i, Nucb2, Selplg, Tmem176a, Kcnj3, C1qb, Cox6b2, C1qc, Ecm2, Thsd4, Col6a6, Cfd, Pmaip1, Gsn, Vkorc1, Lum, Magt1,
B3galt2, Ntn4, Mgl2, Vcam1, Slamf9, Serpina3f, Cd68, Spcs2, Lrrc3, Stard3, Retnla, Vit, Fbln5, Timd4, Ezr, Rassf2, Tmx1, Clasp1, Cd37, Dip2c, Plin1, Agtr1a, Aox3, Stc2, Stra6

Gene set: Sunitinib Sorafenib Suggest Cardiotoxicity GSE98973 2
Study: GSE98973
